Citalopram (hydrobromide)_HEC-1-A
Homo sapiens, Harmonizome dataset Tahoe Therapeutics Tahoe 100M Perturbation Atlas

Citalopram (hydrobromide) perturbation in HEC-1-A cell line (Tahoe Therapeutics)

Set type: drug perturbation
Association: gene-drug perturbation associations by differential expression of gene following drug perturbation
Measurement: gene expression by RNA-seq

Increased expression (100):
- MT2A (metallothionein 2A)
- ASPH (aspartate beta-hydroxylase)
- DCBLD2 (discoidin, CUB and LCCL domain containing 2)
- PSD3 (pleckstrin and Sec7 domain containing 3)
- PRELID2 (PRELI domain containing 2)
- PAX8 (paired box 8)
- SVIL (supervillin)
- RACK1 (receptor for activated C kinase 1)
- FLNA (filamin A)
- RAD51B (RAD51 paralog B)
- CD44 (CD44 molecule (IN blood group))
- MKI67 (marker of proliferation Ki-67)
- DIAPH3 (diaphanous related formin 3)
- SIPA1L3 (signal induced proliferation associated 1 like 3)
- LPP (LIM domain containing preferred translocation partner in lipoma)
- HMGA2 (high mobility group AT-hook 2)
- SMURF2 (SMAD specific E3 ubiquitin protein ligase 2)
- GBE1 (1,4-alpha-glucan branching enzyme 1)
- DLC1 (DLC1 Rho GTPase activating protein)
- VCL (vinculin)
- EGFR (epidermal growth factor receptor)
- ZBTB20 (zinc finger and BTB domain containing 20)
- UACA (uveal autoantigen with coiled-coil domains and ankyrin repeats)
- IGFBP3 (insulin like growth factor binding protein 3)
- LAMC2 (laminin subunit gamma 2)
- AGAP1 (ArfGAP with GTPase domain, ankyrin repeat and PH domain 1)
- HNRNPA2B1 (heterogeneous nuclear ribonucleoprotein A2/B1)
- WWC1 (WW and C2 domain containing 1)
- OSBPL10 (oxysterol binding protein like 10)
- SMYD3 (SET and MYND domain containing 3)
- SEPTIN9 (septin 9)
- PMEPA1 (prostate transmembrane protein, androgen induced 1)
- SRGAP1 (SLIT-ROBO Rho GTPase activating protein 1)
- ITGA3 (integrin subunit alpha 3)
- UBE2E2 (ubiquitin conjugating enzyme E2 E2)
- IMMP2L (inner mitochondrial membrane peptidase subunit 2)
- TRIO (trio Rho guanine nucleotide exchange factor)
- BCAR3 (BCAR3 adaptor protein, NSP family member)
- FHIT (fragile histidine triad diadenosine triphosphatase)
- ANO6 (anoctamin 6)
- DOCK1 (dedicator of cytokinesis 1)
- NF1 (neurofibromin 1)
- LRRFIP1 (LRR binding FLII interacting protein 1)
- PTK2 (protein tyrosine kinase 2)
- CAPN2 (calpain 2)
- RBMS3 (RNA binding motif single stranded interacting protein 3)
- BRIP1 (BRCA1 interacting DNA helicase 1)
- RABGEF1 (RAB guanine nucleotide exchange factor 1)
- BICD1 (BICD cargo adaptor 1)
- LRBA (LPS responsive beige-like anchor protein)
- PTPRK (protein tyrosine phosphatase receptor type K)
- VPS13B (vacuolar protein sorting 13 homolog B)
- PDGFC (platelet derived growth factor C)
- EHBP1 (EH domain binding protein 1)
- NRIP1 (nuclear receptor interacting protein 1)
- DOCK4 (dedicator of cytokinesis 4)
- THSD4 (thrombospondin type 1 domain containing 4)
- PHLDB2 (pleckstrin homology like domain family B member 2)
- NSD2 (nuclear receptor binding SET domain protein 2)
- PLEC (plectin)
- ANKRD36 (ankyrin repeat domain 36)
- CSNK1A1 (casein kinase 1 alpha 1)
- CCDC138 (coiled-coil domain containing 138)
- KPNA4 (karyopherin subunit alpha 4)
- AEBP2 (AE binding protein 2)
- ASAP1 (ArfGAP with SH3 domain, ankyrin repeat and PH domain 1)
- SEMA3C (semaphorin 3C)
- RPS12 (ribosomal protein S12)
- ARHGAP29 (Rho GTPase activating protein 29)
- HIVEP2 (HIVEP zinc finger 2)
- SHANK2 (SH3 and multiple ankyrin repeat domains 2)
- ERBIN (erbb2 interacting protein)
- GPR39 (G protein-coupled receptor 39)
- ASPM (assembly factor for spindle microtubules)
- LIMCH1 (LIM and calponin homology domains 1)
- MTAP (methylthioadenosine phosphorylase)
- RPL3 (ribosomal protein L3)
- ATG7 (autophagy related 7)
- MACF1 (microtubule actin crosslinking factor 1)
- FAF1 (Fas associated factor 1)
- GPATCH8 (G-patch domain containing 8)
- BTBD10 (BTB domain containing 10)
- TBC1D22A (TBC1 domain family member 22A)
- SRRM2 (serine/arginine repetitive matrix 2)
- MMS22L (MMS22 like, DNA repair protein)
- MACROH2A1 (macroH2A.1 histone)
- TEAD1 (TEA domain transcription factor 1)
- MAPK8 (mitogen-activated protein kinase 8)
- CTNNAL1 (catenin alpha like 1)
- PCED1B (PC-esterase domain containing 1B)
- EPB41L2 (erythrocyte membrane protein band 4.1 like 2)
- PICALM (phosphatidylinositol binding clathrin assembly protein)
- RFC3 (replication factor C subunit 3)
- ATXN7 (ataxin 7)
- SCLT1 (sodium channel and clathrin linker 1)
- UBASH3B (ubiquitin associated and SH3 domain containing B)
- SH3KBP1 (SH3 domain containing kinase binding protein 1)
- PRRC2C (proline rich coiled-coil 2C)
- GPATCH2L (G-patch domain containing 2 like)
- MTR (5-methyltetrahydrofolate-homocysteine methyltransferase)

Decreased expression (100):
- HSPA5 (heat shock protein family A (Hsp70) member 5)
- ANXA1 (annexin A1)
- GAPDH (glyceraldehyde-3-phosphate dehydrogenase)
- HSP90B1 (heat shock protein 90 beta family member 1)
- NDRG1 (N-myc downstream regulated 1)
- KDM3A (lysine demethylase 3A)
- HSP90AB1 (heat shock protein 90 alpha family class B member 1)
- EGR1 (early growth response 1)
- PGK1 (phosphoglycerate kinase 1)
- EREG (epiregulin)
- DDIT4 (DNA damage inducible transcript 4)
- PTMA (prothymosin alpha)
- P4HA1 (prolyl 4-hydroxylase subunit alpha 1)
- LDHA (lactate dehydrogenase A)
- SQSTM1 (sequestosome 1)
- CANX (calnexin)
- APP (amyloid beta precursor protein)
- CCND1 (cyclin D1)
- FTL (ferritin light chain)
- SLC25A36 (solute carrier family 25 member 36)
- TMSB4X (thymosin beta 4 X-linked)
- HSP90AA1 (heat shock protein 90 alpha family class A member 1)
- TNFRSF10B (TNF receptor superfamily member 10b)
- EZR (ezrin)
- TES (testin LIM domain protein)
- GARS1 (glycyl-tRNA synthetase 1)
- ELF3 (E74 like ETS transcription factor 3)
- MATR3 (matrin 3)
- FXR1 (FMR1 autosomal homolog 1)
- UGCG (UDP-glucose ceramide glucosyltransferase)
- PKM (pyruvate kinase M1/2)
- RBM39 (RNA binding motif protein 39)
- NAMPT (nicotinamide phosphoribosyltransferase)
- WDR45B (WD repeat domain 45B)
- ZNF292 (zinc finger protein 292)
- DNAJA1 (DnaJ heat shock protein family (Hsp40) member A1)
- FOSL1 (FOS like 1, AP-1 transcription factor subunit)
- HSPD1 (heat shock protein family D (Hsp60) member 1)
- NR1D2 (nuclear receptor subfamily 1 group D member 2)
- SOD2 (superoxide dismutase 2)
- NUCKS1 (nuclear casein kinase and cyclin dependent kinase substrate 1)
- H1-0 (H1.0 linker histone)
- RLF (RLF zinc finger)
- NFKBIA (NFKB inhibitor alpha)
- ERO1A (endoplasmic reticulum oxidoreductase 1 alpha)
- DSTN (destrin, actin depolymerizing factor)
- EMP1 (epithelial membrane protein 1)
- BHLHE40 (basic helix-loop-helix family member e40)
- RSL1D1 (ribosomal L1 domain containing 1)
- TXNRD1 (thioredoxin reductase 1)
- ENO1 (enolase 1)
- DUSP5 (dual specificity phosphatase 5)
- CTNNB1 (catenin beta 1)
- PPP1R15A (protein phosphatase 1 regulatory subunit 15A)
- PDIA6 (protein disulfide isomerase family A member 6)
- ZC3HAV1 (zinc finger CCCH-type containing, antiviral 1)
- SINHCAF (SIN3-HDAC complex associated factor)
- MLF1 (myeloid leukemia factor 1)
- IARS1 (isoleucyl-tRNA synthetase 1)
- YWHAZ (tyrosine 3-monooxygenase/tryptophan 5-monooxygenase activation protein zeta)
- FOSB (FosB proto-oncogene, AP-1 transcription factor subunit)
- IER3 (immediate early response 3)
- UPP1 (uridine phosphorylase 1)
- TRA2A (transformer 2 alpha homolog)
- PPP2CA (protein phosphatase 2 catalytic subunit alpha)
- SEPTIN7 (septin 7)
- RSRC2 (arginine and serine rich coiled-coil 2)
- ARL6IP1 (ARL6 interacting reticulophagy regulator 1)
- PTP4A2 (protein tyrosine phosphatase 4A2)
- PPP2R2A (protein phosphatase 2 regulatory subunit Balpha)
- AZIN1 (antizyme inhibitor 1)
- YWHAE (tyrosine 3-monooxygenase/tryptophan 5-monooxygenase activation protein epsilon)
- BRD2 (bromodomain containing 2)
- PDIA3 (protein disulfide isomerase family A member 3)
- KRT7 (keratin 7)
- PABPC1 (poly(A) binding protein cytoplasmic 1)
- SDC4 (syndecan 4)
- ARHGAP26 (Rho GTPase activating protein 26)
- TRAM1 (translocation associated membrane protein 1)
- ANXA2 (annexin A2)
- FBXL2 (F-box and leucine rich repeat protein 2)
- ZFP36L1 (ZFP36 like 1 zinc finger CCCH-type)
- IFRD1 (interferon related developmental regulator 1)
- APOL1 (apolipoprotein L1)
- KMT2E (lysine methyltransferase 2E (inactive))
- RNMT (RNA guanine-7 methyltransferase)
- ADGRE5 (adhesion G protein-coupled receptor E5)
- KLF6 (KLF transcription factor 6)
- TMBIM6 (transmembrane BAX inhibitor motif containing 6)
- SKAP2 (src kinase associated phosphoprotein 2)
- CCT8 (chaperonin containing TCP1 subunit 8)
- TFRC (transferrin receptor)
- CCNL1 (cyclin L1)
- NOP58 (NOP58 ribonucleoprotein)
- SCD (stearoyl-CoA desaturase)
- LMNA (lamin A/C)
- AP2B1 (adaptor related protein complex 2 subunit beta 1)
- ZC3H15 (zinc finger CCCH-type containing 15)
- DSG2 (desmoglein 2)
- CDA (cytidine deaminase)
